# Zaldaride

Organism: Homo sapiens
Source: Enrichr library LINCS L1000 Chem Pert Consensus Sigs
Set type: genes differentially expressed after treatment with a drug or compound
Resource: https://maayanlab.cloud/sigcom-lincs/#/Download

Up-regulated or higher (245):
AASS, ABLIM1, ACKR3, ADD3, ADM, ADRB2, ALDH1A3, ALDH5A1, AMACR, ANXA1, AP1S2, APBB2, APOD, APOLD1, AQP3, AREG, ASPH, ATF3, ATP8B1, AUTS2, AZGP1, BBX, BEX4, BMP4, BPHL,
BTG1, BTK, C1QTNF3, CADM1, CALML5, CARHSP1, CASP2, CCDC69, CD72, CD9, CDC25B, CDKN1C, CEBPD, CELF2, CELSR2, CENPU, CHMP6, CLU, CNN3, CNP, CNPY3, CRIP2, CSRP2, CST3, CST7,
CUL4B, CXCL12, CYB5R2, DAAM1, DAXX, DBI, DDIT4, DDX21, DEFB1, DEPTOR, DHTKD1, DNAJB9, DNMT3B, DUSP1, EBP, EEIG1, EFCAB11, EFCAB14, EHD3, EIF2S3, EIF5A, EPCAM, EPHX1, ERG, ETS2,
F3, FAM13B, FASN, FBXO11, FBXW12, FGF13, FKBP5, FLT3, FOSB, FOSL2, FZD4, G3BP1, GATM, GINS1, GJA1, GLDC, GLIPR1, GLUL, GPD1L, GPM6B, GPRC5B, GRB14, GRB7, GREM1, GSTT2,
GTF2H3, GUCY1A1, HAUS2, HBB, HILPDA, HSPA12A, HSPA2, IFNGR1, IKZF1, IL6R, IL7R, IRS2, ISG20, ITGB1BP1, KANK1, KHDRBS3, KLF2, KMO, KRT6A, LAMC2, LBH, LOX, MAFB, MAP3K5, MAP4K4,
MAP7, MEIS1, MELK, MFAP3L, MGP, MKNK2, MMD, MOCOS, MPHOSPH8, MSMO1, MYLK, NEBL, NPIPB3, NPY1R, NR4A2, NRN1, NTRK2, NUDT9, OAS1, OPN3, PDGFRL, PDIA6, PDZD2, PDZK1, PER1,
PF4, PFKFB3, PFKP, PIK3R1, PIP, PIP4K2A, PLIN2, PNMT, POLG2, PPBP, PPP3CA, PRKACB, PRKAR2B, PTHLH, PXDN, QDPR, QRSL1, RBM34, RGS2, RGS5, RHOB, RHOBTB3, RNASET2, RPP40, RRM2,
RRS1, S100A7, SAMHD1, SAP30, SAT1, SCGB2A2, SCUBE2, SELENOP, SERHL2, SERPINI1, SFRP1, SH3BGRL, SH3YL1, SIK1, SKAP2, SLC1A1, SLC27A2, SLC5A6, SOD2, SORBS1, SPRR3, SRPK1, SS18, SSX2IP, ST3GAL6,
ST6GAL1, SYBU, TBL1XR1, TCF4, TGFBR3, TGIF1, THBD, THBS4, TLE1, TLE5, TLR2, TM7SF2, TMEM45A, TMSB15A, TMT1A, TNFAIP8, TNFSF10, TOMM20, TPBG, TPD52L1, TRIM22, TRIM29, TRIM38, TRMT2B, TSC22D1,
TSC22D3, TSKU, TSPAN13, TSPYL5, TXNDC9, UBE2G2, UGT2B28, VLDLR, YPEL5, ZBTB16, ZFP36L2, ZMAT3, ZNF160, ZNF264, ZNF394, ZNF395, ZNF430, ZNF611, ZNF652, ZNF721

Down-regulated or lower (250):
ABCC3, ACTN1, ADAM9, ADAMDEC1, ADIPOR2, AGR2, AKR7A2, ALAS1, ALOX5AP, AMIGO2, ANPEP, ANXA4, APOBEC3G, ARHGDIB, ASCL1, ASMTL, ATP10B, ATP5IF1, BGN, BPI, C1QA, CALCA, CARM1, CASP10, CBX6,
CCL20, CCND2, CCR1, CCR2, CCR5, CCR7, CD177, CD38, CD40, CD70, CDK11A, CDK5RAP3, CEACAM7, CEACAM8, CHEK1, CHI3L1, CHST2, CIAO2B, CLCA4, CLEC10A, COL3A1, COL6A3, COL9A2, COLEC12, CPOX,
CREB1, CRLF1, CSF2RB, CTSG, CXCL9, CYP1B1, DDX3Y, DEFA4, DLX2, DMXL2, DPF2, DPYD, DSP, DUOX2, DUSP11, EDEM1, EIF1AY, ELANE, EMID1, EN1, ENC1, ENG, ENOPH1, EXT1, F5,
FCER2, FKBP10, FNBP1, FUCA1, GABRP, GALC, GAPDH, GCG, GCNT3, GGCT, GLS, GMFG, GNA15, GOLM1, GSAP, GSDMB, GSTP1, HABP2, HAMP, HDAC1, HEY1, HLA-DQA1, HMG20B, HNMT, HOXB2,
HOXB6, HOXB7, HSPA1A, HTRA1, ID1, ID3, IFT57, IGFBP2, IGFBP3, IL27RA, IL2RB, IMPA1, KCNMB1, KCTD12, KCTD14, KDM5D, LCN2, LDB3, LEF1, LGALS2, LGALS4, LGR4, LGR5, LIMA1, LMAN1,
LPAR6, LPCAT4, LRRC59, LSM1, LST1, MAGEA10, MAGEA12, MAGEA3, MAGEA4, MAGEA6, MAGEB2, MAP9, MAPK6, MDFIC, MICAL2, MICALL2, MLF2, MMP7, MMP9, MRC2, MS4A12, MT1E, MT1F, MT1G, MT1H,
MT1HL1, MT2A, MTERF3, MUC13, MUC5B, MXRA5, NDP, NECAP1, NEK7, NFATC3, NINJ2, NISCH, NOTCH1, NPM3, NPTX2, NUPR1, NXN, OLFM4, ORM1, OTULINL, P3H2, PAK1, PDE4A, PDE8A, PDGFRA,
PFKM, PGF, PGGHG, PHB2, PIK3CD, PLAC8, PLBD1, PLEKHM1, PLS3, POLR2L, POU2AF1, PPT1, PRAME, PRDX4, PSMA1, PSMD2, PTPRN2, PVALB, PYCARD, QPCT, RAC1, RAD51C, RFTN1, RGS10, RNF19B,
RNF6, RNPEP, RPS4Y1, RTN2, RUNX3, S100P, SCGB2A1, SERTAD2, SHOX2, SIDT2, SLAMF1, SLAMF7, SLC14A1, SLC4A4, SLC7A11, SMCHD1, SNAP25, SNX10, SOAT1, SPINK1, SPOCK2, SQLE, SRGN, SST, SUN1,
TAX1BP3, TGFBI, TIGAR, TIMP3, TKTL1, TM4SF20, TM4SF4, TMC5, TMEM176A, TMEM176B, TMPRSS3, TPPP3, TRAF3, TRAPPC3, TRAPPC4, TRPV2, TSPAN8, TYMP, UBE2S, VAMP3, VDR, WFDC1, WNT5A, WNT5B, XCL1
